Gene set: Casp1 KO mouse GSE25205 sample 2679
Species: Mus musculus
Database: Enrichr library Gene Perturbations from GEO
Study: GSE25205
Set type: genes differentially expressed after knockdown, knockout, mutation or overexpression of the named gene
Resource: http://www.ncbi.nlm.nih.gov/geo/

Up-regulated or higher (182):
Dhtkd1, Calml3, Slc9b2, Pnldc1, Col4a4, Ccl12, Tmem212, Apcdd1, Ptgds, Cdh16, Tesc, Vegfa, Tmt1b, Fam161a, Dclk3, Agt, Adamtsl2, Cldn2, Msln, Gm9895, Atp6v0e2, Adrb3, Bex1, Klrg1, Slc7a9,
Dipk1b, Dcdc2a, BE949265, Erdr1x, Clmb, Stc2, Fhip1a, Cadps, Smim1, Apoc1, Pxmp2, 4930458D05Rik, Hoxc5, Iyd, Ccl24, Rtl8c, Crip2, Ptch2, Vstm2b, Vstm4, Ccn3, Trim16, Gpt2, Ccdc149, Rhbdl3,
Gm15498, Smtnl2, Dcst1, Mst1r, Cldn22, Emcn, Gja4, Stxbp6, Smim5, AU015738, LOC102631981, Gli2, Smad7, Bhlhe40, Shisa2, Ankrd29, Ggt1, Mogat2, Pnpla3, Adamts1, Plcd1, Mmp7, Pygb, Igfals, Pkp1,
Thbd, Oscp1, Rnase2a, Hoxc4, Trhde, Slc38a5, Atp6v1c2, Adcy8, Fam110c, Glt28d2, Bnc2, Cd209d, Sox6os, Tcf15, Gabrr2, Btbd19, 2810032G03Rik, Cyp2f2, Cmklr1, Tlcd2, Nrip2, Kif26a, Syt14, Prodh, C1qtnf9,
Myrip, C230098O21Rik, Syt12, Opn3, Gpld1, Selenbp2, Lratd1, Gstm6, Eva1b, Pm20d2, Vasn, Pdk3, Ndrg2, Snta1, Prkag3, Sbsn, Ephb6, Ccdc125, Zfp185, Eci3, Klhl29, Trub2, Ccdc198, Mgl2, Orm3,
Prtn3, Ehd3, Selenbp1, Dusp4, Nrbp2, Ccl21b, Myom3, Chst13, Ca2, Eppk1, Ppp1r3b, Cfap300, Fbp1, Drc12, Plekhg5, Mlxipl, Angptl8, Gm8350, Lrrn4, Csprs, D430019H16Rik, A530016L24Rik, Aard, Hspb7, Hspa12b,
AI429363, Dbp, Ppil6, Cdc42ep1, Tcim, Flrt3, Slc2a13, Htra4, C6, Hbegf, Adgrg2, Slc1a1, Folh1, Eepd1, Chn1, Adgb, Calml4, Rprml, Slc2a4, Clic6, Thnsl2, Hoxb5, Trabd2b, Dmrt2, Rgs5,
Prom1, Klf15, Rhbdl1, Amhr2, Snhg11, Il17re, Mogat1

Down-regulated or lower (418):
Ptgs2, Scpep1, Galnt7, Fcgr1, Myom1, Ctss, P2ry10b, Gpr34, Prr15, Tgif1, Gdf15, Pantr1, Cd83, Il10ra, Tifab, Sost, Cidea, Spink8, B4galnt1, Spink10, Slc11a1, Plau, Lair1, Daglb, Cdc50b,
Plek, Gpr65, Ten1, Cd9, Cldn8, Cnn1, Gla, Pbk, Ucp1, Cd180, Clec4b1, S100a7l2, Wif1, Soat1, Birc5, Rad51, Cwh43, Tyrobp, Emb, Lgmn, Hpx, Rasa4, Cybb, Evi2a, Myl9,
Plac8, Zfp458, Wfdc15b, Mmp11, Plaur, Qpct, Tnfrsf11a, Capg, Iglv1, Mfhas1, Sh3bp2, Mki67, Gcnt1, Rgs7, Fxyd4, Igf2bp2, Cd84, D10Ertd709e, Ly6f, Cd14, Selplg, Rbfox3, Pclaf, Vnn1, Cd44,
Sap30, Rhov, Ms4a7, Trpt1, Fblim1, Itgb2, Ptpn6, Plekho1, C3ar1, Aprt, Cited1, Atp6v0d2, Mal, Shtn1, Pstpip1, Pirb, F7, Cd72, Cldn7, Slfn2, Rgs2, Msr1, Laptm5, Gpnmb, Niban2,
St6galnac4, Sptlc3, Angptl4, Bcl2a1a, Fabp7, Oas1g, Abcg1, Lat2, Ptprc, Apobec1, Htr2b, Rgs18, Akr1b7, H2-DMb1, Cartpt, Cd200r1l, Clec4d, Fcer1a, Fbxo32, Milr1, Evl, Tpbgl, Abcb4, Slc15a3, Lonrf3,
Cldn4, Rab7b, Ptpro, Gm16136, Hpgds, Stap1, Gpsm3, Fcer1g, Nckap1l, Acoxl, Kcnn4, Ccnb2, 3830612M24, Arhgap9, Gys2, Tpx2, Ifi30, Pltp, Lilrb4a, Hs6st1, Gmip, Cd68, Il1rn, Abcg2, Cd300lb,
Glipr1, Gdf3, Bglap, Defb2, Atp8b4, Gas2l3, Irag2, Slc38a1, Fbln7, Asf1b, Aph1c, Ephx2, Ahnak2, Itgax, Slc25a13, Dnmt3a, Mmgt2, Cadm1, Khdc1c, Man1c1, Serpina1f, Stmn1, Lrmda, P2ry14, Sirpa,
Gusb, Matk, Galnt12, Plcl2, Fignl1, Mmp13, Taok3, Dock2, Vsig8, Gldc, Renbp, Mfsd2a, Cep55, Ebi3, Pla2g7, Ptger2, Grb14, C1qb, Pdk4, Gata3, Mcub, LOC100038947, Irf6, Nab2, Tgfb1,
Tmem51, Arhgap45, Mpeg1, Lcp1, Serpinb9b, Jchain, C5ar1, Smim3, Mcm6, Rassf4, Prc1, Dlg3, Pacc1, Unc93b1, Fcgr4, Cma1, Pcp4l1, Synm, Myh11, Tpm1, 2310022A10Rik, Arxes1, Cdk1, Blnk, Ccl3,
Srpx, Tlr1, Tpm2, Ucp2, Slfnlnc, Hck, Ccna2, Csf2rb2, Egr2, Prkcb, Coro2a, Wdfy4, Cyba, Wfs1, Adam8, Trpv2, Actg2, Vat1, Crygc, Mcpt4, Stab2, Ect2, Shisa6, Hcls1, Fhdc1,
Adcy7, Mbnl3, Rrm2, Fam111a, Crisp1, Casp4, Scin, Map4k1, Adss1, Nptx1, Cpxm1, Spp1, Mcm2, Clec7a, Pdgfd, Vash2, Pkib, Stra6l, Sema4d, Cdca3, D5Ertd798e, Pak1, Clec4a2, Pira1, Dppa3,
Tbxas1, Pla2g4a, Irx1, Mmp3, Gdpd1, Lpxn, Tph2, Npy, Ncf4, Plekho2, Aopep, Chrna2, Mafb, Mup3, Gpr50, Pgm5, Casp1, Pvalb, D330040H18Rik, Slamf8, Rasgef1b, Metrnl, Mup1, Smap2, Ubash3b,
Anpep, Adgre1, Plk2, Tnfaip8l2, Cd52, Gpr137b-ps, 9530053H05Rik, Sh2d1b1, Tes, Sh3bgrl3, Cln8, Rnf128, Apoa2, D11Ertd717e, Cd300ld, Btk, Pdlim3, Atf3, Spi1, Fnip2, Mfap2, 2210406H18Rik, Myo1f, Tmem86a, Arhgap25,
Nrros, Il13ra2, Basp1, Arhgap6, Kcnj16, Ctsk, Fcgr3, Evi2b, Tasl, Rgs10, Tcirg1, Cdca8, Trem2, Pira6, P2ry6, Prrx1, Reps2, Gnal, Zranb3, Hk3, Fabp1, Irf5, Serpina1c, Mmp12, Fermt3,
Pld3, Ubd, Sec14l2, Anxa13, Cxcl14, Ncf2, Sack1f, Tagln, Myo1e, Mad2l1, Pabir2, Arhgap19, Ptpn22, Emp3, H2-Q4, Spc25, Adam12, Arg2, Acad11, Rgs1, Slc37a2, Cerk, Emx2, Timp1, Rims1,
Tk1, 2700070H01Rik, P2rx1, Hoxa10, Chn2, Was, Nceh1, Sirpb1a, Arg1, Tpbg, Itgam, Nostrin, Cotl1, Cd300a, Cd200r1, Spdl1, Igsf6, Naip2, Ttr, Sycp3, Slfn10, Hmga1, Fos, Pcp4, Cdk18,
Sash3, Sprr1a, Lipa, Gpsm2, Cenpe, Pik3r5, Pik3ap1, Cd37, AF251705, Gsta2, Efr3b, LOC67527, Tnnc2, Acer3, Ceacam10, Ccl9, Fat3, S1pr2
